Set: Mecp2 KO mouse GSE8720 sample 2414
Species: Mus musculus
Database: Enrichr library Gene Perturbations from GEO
Study: GSE8720
Set type: genes differentially expressed after knockdown, knockout, mutation or overexpression of the named gene
Resource: http://www.ncbi.nlm.nih.gov/geo/

Up-regulated or higher (304):
2310007O11Rik, 2310058N22Rik, 2610007B07Rik, 2610027H17Rik, 2810043O03Rik, 2900012M01Rik, 3110005L24Rik, 4633401B06Rik, 4921511C10Rik, 4930406D14Rik, 5230400M03Rik, 5330427O13Rik, 5330431K02Rik, 5730433K22Rik, 5730458M16Rik, 5830474E16Rik, 6330415B21Rik, 6430500C12Rik, 6430537K16Rik, 6430590A07Rik, 6720477C19Rik, 8030425K09Rik, 8030445P17Rik, 8030494B02RIK, 8430429K09Rik,
9030205G03Rik, 9030419F21Rik, 9230114K14Rik, 9430027B09Rik, 9530057J20Rik, 9630021D06RIK, 9930012K11Rik, 9930017N22Rik, 9930031P18Rik, A430081F14RIK, A830010M09Rik, A830091E24, A930024E05Rik, A930035E12RIK, A930041H05Rik, AA517023, Dcc, Adgrl2, AI429214, AI451250, AI645535, AI835735, AI842136, Akap12, Akap5,
Akr1c18, AL023051, Aldh16a1, Amotl1, Appl2, Arhgap42, AU018728, AU041480, AW492981, B130034C11Rik, B230213L16Rik, B330016D10Rik, B930095G15Rik, BB182297, BC025920, BC046401, Bcl2, Bend5, Bex1, Bmper, C030023E24Rik, C130057M05Rik, C130075A20Rik, C230098O21Rik, C76798,
C80012, C80068, Cacna2d3, Cavin2, Cd59a, Cda, Cdc14b, Cdh22, Cdr2, Cep290, Chd7, Chmp1b, Chn2, Cideb, Clic4, Cnn3, Cntn4, Col25a1, Col4a1, Col4a2, Col5a1, Cpt2, Creb3l2, Csad, Csf2ra,
Csgalnact2, Cst6, Cyp2c54, Cyp4x1, D10Ertd755e, D10Ertd761e, D1Ertd75e, D430033H22Rik, D630004N19Rik, Dab1, Dact1, Dbp, Ddit4l, Dennd4c, Dhdh, Drd1, Dscam, Dtwd1, Dusp28, E230012J19Rik, Egfbp2, Elovl5, Eno3, Exd1, Fam78a,
Fat1, Fbxl21, Fbxl4, Fgfbp3, Fig4, Flrt3, Focad, Fos, Fundc1, Gadd45a, Gcfc2, Gdpd3, Gemin7, Gfra1, Glra2, Glul, Gm10199, Gm17396, Gm2590, Gm4349, Gm4432, Gm46901, Gm4988, Gm6860, Gm7334,
Gm8273, Gm9885, Gphr, Gsg1l, Gtf3a, Hapln1, Homez, Hpcal1, Hs3st3a1, Igsf21, Igtp, Inpp4b, Islr, Itga6, Itih5, Itpkc, Kcna3, Kcne4, Kcnh5, Kctd10, Kdm1b, Kif26b, Lactb2, Ldhd, Lemd2,
Letm2, Lhpp, LOC100503244, Lpin1, Lrrc20, Lrrtm1, Lrrtm4, Maf, Matn2, Mboat2, Medag, Mgat5b, Minar2, Mir425, Mirlet7b, Mkrn3, Mlh1, Atr, Mss51, Myo1b, Napepld, Negr1, Nell1, Ngf, Ninl,
Nnat, Nos1, Nsmce2, Ntng1, Nudt8, Olfm3, P3h3, Parn, Pcbp3, Pcdhb3, Pcdhb7, Pdk1, Peli2, Pex12, Picalm, Pik3c3, Plch1, Pnck, Pnpla1, Ppp1r14c, Ppp1r36dn, Prdm8, Prkg1, Prkg2, Psmd1,
Ptgds, Ptgr3, Ptpn3, Ptprf, Ptprg, Pxn, Rab31, Rab39b, Rab42, Rbm3, Rbms1, Rcn1, Rec8, Rell1, Rgs8, Rnf182, Rps4l, Rxrg, Samd12, Sap30, Sat1, Septin1, Sh3gl3, Sirt1, Slc25a13,
Slc36a4, Slit1, Slit3, Smc2os, Smco3, Smco4, Snx24, Sox6os, Srebf1, St8sia2, Stamos, Stard10, STXBP3A, Svbp, Swap70, Syce2, Syndig1, Synm, Tcap, Tcerg1l, Tdp1, Tent5a, Tent5c, Tesk2, Tigd3,
Timm21, Tmem132c, Tnni3, Top1mt, Trps1, Tshz1, Tspan14, Tspan2, Tspyl3, Ttc39a, Tuft1, Txndc16, Tzmp1, Uxt, Wdr81, Zfp105, Zfp110, Zfp119b, Zfp14, Zfp30, Zfp503, Zfp647, Zfp74, Zfp775, Zfp784,
Zfp941, Zfpm2, Zkscan16, Zmym6

Down-regulated or lower (296):
Ankrd42, Ildr2, Rps6kc1, Abhd14b, Th, Tpm2, Pus7, Dgki, Rfc4, Sipa1, Coro1a, Aarsd1, Gap43, Misp3, Ckmt1, 4831407H17Rik, Nefl, Igf1, A630052C17Rik, Gal3st1, Lrrc4b, Fam124a, Dusp14, Ptger4, Wif1,
Cabp1, Klhl14, Scn3b, Arpin, 5330428N10Rik, Tlr1, Amn, Paqr4, Arl4a, Klhdc8b, Zswim7, Hacd2, Gm10700, Sh3bp1, Gcdh, Cd99l2, Bbs2, Mlip, Pcdh11x, Chrd, Grin3a, Sst, AF529169, 8030447M02Rik, Zfp458,
Otud3, B130021B11Rik, Trhde, Spon1, Hopx, Rbm45, Gsta4, AI836737, Unc13b, Gng10, Whr1, Zfp748, Nfix, Selenow, Hpcal4, Kmt2b, Gm16489, Tubb4a, Tgfb3, S100b, Cdca8, Slc5a5, Pgam2, Fgf11, Agmat,
Ppp1r1a, AI414108, Gab3, Id3, Tonsl, Slc67a2, Pafah1b3, Abca2, Slc25a17, Cenps, Ryr1, Morn2, H1f2, Rpa3, Bok, Rph3a, Bag3, Card10, Dpt, Sertad4b, Crlf3, Ctsz, Nnmt, Zbtb42, Ctxn1,
Ccdc107, Arf5, Doc2a, 4930426D05Rik, 3930401B19Rik, Ndrg2, B3gnt9, Angptl6, Fam81a, Tle2, Adamts8, Ccl21a, Lrrc59, Rpusd4, Cyp4f16, Plekhd1, Shisa4, Rarb, Rtn4rl2, Alyref2, Ptpn20, Get3, Lxn, 2310076G05Rik, Ephx2,
L3hypdh, Gm4274, Zfp566, Ctrl, Ppcs, Gad2, BC048546, Col11a1, AI451458, Tmem176b, Ier2, Tmem175, Gm7420, Ddx4, 1700001O22Rik, BC005561, Zfp109, Pmm1, Adamts1, Katna1, Npas1, Cdh7, Sertm1, Tmsb10, Rnf112,
Atg2a, Nwd2, Mir138-2, Cygb, Slc25a47, Synrg, Kmt2a, Serpinf1, BC027231, Zyx, Slc66a1, Cgref1, Lix1l, 6720468P15Rik, Dgka, Mbd5, Mfsd1, Mtmr11, OLFR64, Cartpt, Gm11944, Slc10a3, Unc5a, Bbs12, Snca,
Gask1b, Hmg20b, Fxyd6, Immp2l, Slc38a7, Pura, Fancl, Rnd1, Tnfrsf12a, Pcdh19, 3110001I22RIK, Slc6a7, Ahnak2, Ctxn2, Bacc1, Grm3, Ybx3, Irs4, Rcc1l, Atp7a, Creld2, Nrtn, Gm3892, Pxdc1, Cirsr,
Kti12, 2310030G06Rik, Hrh3, Tmem97, Vgf, Epha10, Ccdc59, Pdhx, Slc29a2, Gm8350, Serpina3n, Tctn2, Cdc42ep2, Cast, Rgs11, Scarb1, Efna3, A130094D17Rik, Syt2, Marchf4, Serpine2, Arhgdig, Spp1, Fhad1, Ufl1,
Wls, Syt3, Sult2b1, Alox8, Ndst2, Ydjc, Olfm2, Cyp2s1, Rrp12, Smim48, Them6, Cps1, Gatd1, Nefm, Trpc6, Lbr, Kcnf1, Ebf4, Camk2n1, 2310050P20Rik, Ano8, Nudt1, Ly6e, Penk, H2bc13,
Chd1l, Cks2, Phldb2, Thumpd1, Xlr4c, Lgals1, Rbm19, H2bc4, Fbxw5, Crip2, Vat1l, Tspan4, Fhl2, Zdhhc22, Crip3, Siva1, Ppp2r3d, Xlr3b, Crh, Arhgap22, Jchain, Smpdl3a, Cacnb3, Rab29, Antxr2,
Npy, Col24a1, D5Buc30e, Hsbp1l1, Rab36, Opn3, Sqle, Slc7a3, Rras2, Necab3, Gda, Zscan22, Cox7a1, Nr4a2, Mctp1, H4c3, Ar, Ptgs1, 6720407P12Rik, Phgdh, Zfp867
